# ZZZ3

Organism: Homo sapiens
Source: CM4AI KOLF21J CRISPRi Gene Perturbation Atlas, Harmonizome

Up-regulated genes (208):
ACKR2, ACSM5, ADGRF1, ADGRF3, AKR1C8, ALOX15B, ALPG, AMIGO1, ANGPT1, ANKRD53, ARR3, ASZ1, ATP4A, ATP5F1B, AZGP1, BBS9, C22orf42, CACNA1S, CALD1, CALML6, CAMK2A, CARD16, CBLN2, CBY2, CCDC198,
CCDC9B, CD160, CD8B, CDC50B, CDIN1, CELA2A, CHAT, CLDN20, CLEC2A, COL20A1, COL8A2, CRB1, CRHBP, CRHR1, CRIPTO, CRYGB, CSMD2, CTNND2, CXCL16, CXCR6, CXorf58, CYP21A2, CYS1, DOK2, DUSP8,
EFNA5, EMP1, EPHA5, EPX, EQTN, F7, FAM120AOS, FAM133A, FAM237A, FBXO21, FBXO40, FBXO47, FGF21, FGF9, FGR, FHL5, FIMP1, FYB1, GABRA5, GAD2, GDF7, GJB5, GK3, GNAQ, GPC3,
GPR151, GRM4, GSTM5, H2AC19, H2BC1, H2BC5, HCN4, HES2, HOXD13, HRH1, HTR6, HTRA4, HYCC1, ICAM2, IFI16, IFIT1B, IL12RB1, IL5RA, INTS11, IPO5, IRAK4, IRF7, ISL1, ITIH3, ITK,
KCNF1, KCNV1, KIF6, KLHL30, KLHL35, KPNA6, LCN15, LDB1, LRRC43, LRRC66, LY6G5C, LY86, MAGEA2, MAP10, MBNL3, MISP, MUCL1, NETO1, NFIX, OASL, OR11A1, OR1B1, OR5V1, OR7D2, OR8D4,
OTOF, OTOP2, P2RY6, PACSIN1, PATE4, PCDH12, PCDHGA6, PDE6A, PELI1, PLA2G2D, PMP2, POTEJ, PRL, PRODH2, PRX, PTPRC, QNG1, RAD51AP2, RASAL3, RASGRF2, RNF183, RNF31, RPGRIP1L, RRN3, RSPO1,
SAP30L, SAT1, SCGB1A1, SDSL, SEMA5A, SERTM2, SETSIP, SH3TC2, SIAH3, SLA, SLC17A3, SLC22A15, SLC28A2, SLC30A4, SLC39A12, SLC6A12, SLCO1B3, SPATA25, SPINK4, STT3A, STX17, STYXL2, SULT6B1, TAF9B, TAS2R1,
TAS2R3, TCAF2, TEAD3, TGM5, THRA, TLR8, TMEM176B, TMEM86A, TNFRSF13B, TREH, TRIM50, TRIP13, TSHZ1, TXNRD3, UBE2L5, UBE2U, UBL4A, UGT2B4, USP26, VAMP2, VCL, VMO1, VPS37D, VSIG10L2, VSTM1,
WDR1, WNT11, WNT2, YWHAG, ZNF200, ZNF467, ZNF547, ZNF843
